Organism: Homo sapiens
Source: Harmonizome dataset LINCS L1000 CMAP CRISPR Knockout Consensus Signatures
Set type: gene perturbation
Association: gene-gene associations by differential expression of gene A following perturbation of gene B
Measurement: gene expression by L1000 assay

Increased expression (249):
IFI27, GNAS, ISG15, CHAC1, IFIT1, SNCA, S100A10, DSP, CASP10, IFI6, CDKN1A, PI3, S100A7, MMP11, ISG20, CLTB, CDH1, AKR1B10, RELB, CXCL8, HMOX1, MAGEA3, AOC1, F2RL1, AMDHD2,
IFI44L, RPS27L, HSPH1, RCAN1, H2AC6, CEBPB, MSX1, ATF3, EIF1AY, FKBP11, RBM34, MX1, ECM1, PMEPA1, STAT1, CCL5, COL5A2, CAPN3, USP7, OLFM4, AREG, ANXA1, ATP1B3, OAS1, RRS1,
JCHAIN, LAMC2, CDH17, IFIT3, CTSV, RSAD2, TPD52, INHBA, PTP4A1, TDRD7, IFITM1, CEACAM7, FABP1, HLA-B, MAP1LC3B, HTRA1, KRT6A, SYNGR3, RNASET2, ATP6V0E1, OAS2, IFI44, HSPA2, PITX3, SERPINB5,
HERC5, POU2AF1, TSPAN8, CSTB, NRN1, PSAP, PARP12, TPP1, IFI35, LGALS3BP, LEF1, SAMD9, TNFRSF17, TNFRSF10B, H2BC5, OAS3, GABARAPL1, ERAP2, RGS10, TNFRSF12A, NPEPL1, IFIH1, PDZK1IP1, SPINK1, DDIT4,
METRN, PRAME, MX2, UGT2B17, UQCRH, SAT1, TMEM59, SLC39A14, TCN1, SPRR2B, HERPUD1, RHCG, OAT, CST1, CD55, IL1R2, HERC6, ARL6IP5, MAGEA12, NEAT1, FXYD3, KLRK1, PDLIM2, HSP90AA1, TENT5C,
SP100, GM2A, CEACAM1, CD59, RGS4, MVP, UBE2L6, GPA33, OPTN, TP53I3, PLEKHB1, IER5, H2BC12, SLC7A5, BCL2A1, TIPARP, KLF2, FHL2, CTSE, CTSD, MERTK, USP18, PIM1, RIGI, LOXL1,
EPCAM, MAGEA1, LY6D, LGALS4, LRRFIP1, PERP, MUC13, SLC26A3, FABP7, C1S, ZMAT3, ASS1, HSPA1A, PRSS3, RAD23B, MT1X, DNAJB2, LY96, SLC67A1, SSX1, TRIM22, IL13RA2, GLOD4, PRSS23, POLDIP2,
COL6A2, KRT20, MARCKS, LCN2, ITM2C, ERGIC2, IFIT5, REEP5, KLK10, PLAUR, PSEN1, KDM5D, CEACAM6, DNAJA1, ATP5F1E, VSNL1, MT2A, ASNS, SELPLG, LBH, OASL, SERPINB2, WARS1, EIF5B, TUBB2A,
NADSYN1, MYO6, GNLY, IVNS1ABP, KRT6B, PMAIP1, GCNT3, KRT15, PBLD, KRT16, MEP1A, FBXW7, ZFP36, FAM162A, SLC2A1, GADD45A, CDA, MINK1, SCD5, DYNC1I1, COL17A1, SATB2, ZNF281, TNFSF4, NKG7,
RUNX3, GEM, THBS2, HTATIP2, LIF, RETSAT, MYO1C, FNDC3B, SLIRP, PPIF, PTCH1, CRCT1, PNMA8A, TSLIG3A, MLLT11, ZG16, MCOLN1, CX3CR1, DHRS2, ALAS2, S100B, MICAL2, UGT8, CASP7

Decreased expression (250):
SSBP2, CLU, HMGCS1, MEIS2, SDC2, PPP1R3C, SPRY1, DPYD, FASN, SPRED2, TMSB15A, CDKN2C, PBX3, FHL1, PLK1, PEG10, NBEA, OLFM1, CHI3L1, PLPP3, NREP, SMC1A, ADGRL2, CPE, LIMCH1,
ZNF652, KIF20A, AUTS2, INSIG1, LYZ, CPB1, ZDHHC6, ANOS1, LEPR, PDZD2, BIRC5, AHR, RBPMS, GAS1, GPRC5C, CYP4B1, EFEMP1, LCP1, FRY, COG7, ADH1B, TRMT5, KAZN, GTSE1, DOCK4,
SLIT2, DIXDC1, SPRY2, MAOA, ANPEP, CNN3, SNRPA, ARHGAP29, SPON1, NTS, ZFP36L1, AGTR1, NNMT, TPM4, KCTD12, SEPTIN10, SPTAN1, NFIB, CXCL9, TNC, AOX1, PGC, GUCY1B1, ZBTB18, TSPAN12,
MCM5, ANGPT1, COL4A3, RERE, IDH2, ZNF423, FBN2, DCLK1, MYO5C, IDO1, ELOVL6, ID4, NPR3, HELLS, TMEM267, IMPA2, DCXR, LMNB2, SPC25, MN1, ABCD3, POLE2, TENT4A, SIX2, NR2F1,
KANK2, BASP1, ELN, GUSBP3, CD40, DPYSL2, FOXM1, CRIM1, ADAMTSL3, TNNT1, CCNF, ECHDC3, RTN2, PTPN13, MSMO1, SOX9, ITGAE, PUDP, NDNF, SGCE, PITPNC1, EXPH5, C7, PTPRM, CENPX,
HNMT, AURKB, CSTA, OIP5, CDCA3, HOXB2, NPM3, FADS1, MRPS2, RBM3, DSE, ASF1B, ITGB3BP, KIF18B, ARAP3, SYBU, DLGAP5, ADCY2, MB, TBC1D8, ST6GALNAC5, MSMB, PSRC1, WDR7, HADHA,
CKS1B, MEOX2, GINS2, MRTO4, TMBIM4, NUSAP1, TGFBI, RTN1, FAM107A, ARB2A, SETBP1, IRX5, CRIP2, POLD2, IFRD2, MAP7, GAREM1, CELSR1, CD36, CYP2B6, SRC, SLC44A4, CTBP1, ARID1A, PAPSS2,
KLF9, NUP160, CDC42EP4, KCTD14, CEP15, EDNRA, PLXNB2, COXFA4L2, SALL2, HIP1, BCAT2, KCNK3, FTO, CTBP2, KIF11, PBX1, NFATC3, KIF14, TK1, BICC1, NNAT, NUP85, MNAT1, E2F8, VEZF1,
RAB20, CNNM3, DES, ZNF264, HNRNPA1, CFH, DTYMK, IGFBP2, CHRDL1, PMP22, CETN2, EMC9, CBX5, PRR11, FERMT2, RANBP1, ENPP2, SCGB1A1, CYB5A, MEIS1, AKR7A2, GPC3, DHCR24, RIN2, CDC42EP3,
SERPING1, STON1, IFT57, RPA3, HMGB2, SDHA, TUBGCP3, RAMP3, ACTL6A, ADGRF5, NHLRC2, PTGIS, SKP2, RGS13, DMD, NPIPB3, PMF1, BCL11A, NUP107, ARMCX1, TRIP13, NSMCE4A, RAPGEF5, NEK2, CD1E

Gene list: PSG3
pregnancy specific beta-1-glycoprotein 3. The human pregnancy-specific glycoproteins (PSGs) are a family of proteins that are synthesized in large amounts by placental trophoblasts and released into the maternal circulation during pregnancy. Molecular cloning and analysis of several PSG genes has indicated that the PSGs form a subgroup of the carcinoembryonic antigen (CEA) gene family, which belongs to the immunoglobulin superfamily of genes. Members of the CEA family consist of a single N domain, with structural similarity to the immunoglobulin variable domains, followed by a variable number of immunoglobulin constant-like A and/or B domains. Most PSGs have an arg-gly-asp (RGD) motif, which has been shown to function as an adhesion recognition signal for several integrins, in the N-terminal domain (summary by Teglund et al., 1994 [PubMed 7851896]). For additional general information about the PSG gene family, see PSG1 (MIM 176390).[supplied by OMIM, Oct 2009] (NCBI Entrez Gene Database, 5671)
Link: https://ncbi.nlm.nih.gov/gene/5671
